Organism: Homo sapiens
Source: Enrichr library LINCS L1000 Chem Pert
Set type: genes differentially expressed after treatment with a drug or compound
Resource: https://clue.io/

Up-regulated or higher (46):
- ART3 (ADP-ribosyltransferase 3 (inactive))
- EPS8L2 (EPS8 signaling adaptor L2)
- SOX11 (SRY-box transcription factor 11)
- SLC38A7 (solute carrier family 38 member 7)
- ITIH3 (inter-alpha-trypsin inhibitor heavy chain 3)
- WASHC3 (WASH complex subunit 3)
- FPGS (folylpolyglutamate synthase)
- DLK2 (delta like non-canonical Notch ligand 2)
- GNL3L (G protein nucleolar 3 like)
- ALDH6A1 (aldehyde dehydrogenase 6 family member A1)
- SNX13 (sorting nexin 13)
- KRT84 (keratin 84)
- SYTL2 (synaptotagmin like 2)
- ADAP1 (ArfGAP with dual PH domains 1)
- SOD2 (superoxide dismutase 2)
- CTSS (cathepsin S)
- ZNF862 (zinc finger protein 862)
- DNAH9 (dynein axonemal heavy chain 9)
- NPEPL1 (aminopeptidase like 1)
- NQO2 (N-ribosyldihydronicotinamide:quinone dehydrogenase 2)
- GAS2 (growth arrest specific 2)
- CUL9 (cullin 9)
- SLC38A6 (solute carrier family 38 member 6)
- ATRX (ATRX chromatin remodeler)
- ARHGAP28 (Rho GTPase activating protein 28)
- LDLR (low density lipoprotein receptor)
- PLXNB1 (plexin B1)
- ERBB3 (erb-b2 receptor tyrosine kinase 3)
- SPINK2 (serine peptidase inhibitor Kazal type 2)
- REEP4 (receptor accessory protein 4)
- NOP14-AS1 (NOP14 antisense RNA 1)
- PCM1 (pericentriolar material 1)
- RREB1 (ras responsive element binding protein 1)
- HSP90B1 (heat shock protein 90 beta family member 1)
- PLSCR2 (phospholipid scramblase 2)
- SRC (SRC proto-oncogene, non-receptor tyrosine kinase)
- SLC29A1 (solute carrier family 29 member 1 (Augustine blood group))
- CD80 (CD80 molecule)
- TNFRSF25 (TNF receptor superfamily member 25)
- RHOV (ras homolog family member V)
- MMP1 (matrix metallopeptidase 1)
- SRPK3 (SRSF protein kinase 3)
- FBLN2 (fibulin 2)
- ZNF79 (zinc finger protein 79)
- ABHD4 (abhydrolase domain containing 4, N-acyl phospholipase B)
- CD4 (CD4 molecule)

Down-regulated or lower (112):
- ASB4 (ankyrin repeat and SOCS box containing 4)
- CPOX (coproporphyrinogen oxidase)
- NFE2L2 (NFE2 like bZIP transcription factor 2)
- NHLRC2 (NHL repeat containing 2)
- RACK1 (receptor for activated C kinase 1)
- ITCH (itchy E3 ubiquitin protein ligase)
- CASP1 (caspase 1)
- ALX3 (ALX homeobox 3)
- HGF (hepatocyte growth factor)
- DDX19A (DEAD-box helicase 19A)
- AVEN (apoptosis and caspase activation inhibitor)
- CIB2 (calcium and integrin binding family member 2)
- DEPDC5 (DEP domain containing 5, GATOR1 subcomplex subunit)
- CRB1 (crumbs cell polarity complex component 1)
- PVRIG (PVR related immunoglobulin domain containing)
- CPS1 (carbamoyl-phosphate synthase 1)
- COPS8 (COP9 signalosome subunit 8)
- CERS4 (ceramide synthase 4)
- CSTF1 (cleavage stimulation factor subunit 1)
- CACNB1 (calcium voltage-gated channel auxiliary subunit beta 1)
- CD53 (CD53 molecule)
- ACTG1 (actin gamma 1)
- CAPZB (capping actin protein of muscle Z-line subunit beta)
- DSCR4 (Down syndrome critical region 4)
- ADAM5 (ADAM metallopeptidase domain 5 (pseudogene))
- HCG4 (HLA complex group 4)
- MRPS2 (mitochondrial ribosomal protein S2)
- NPBWR2 (neuropeptides B and W receptor 2)
- RBM6 (RNA binding motif protein 6)
- USP1 (ubiquitin specific peptidase 1)
- CACYBP (calcyclin binding protein)
- TPD52L2 (TPD52 like 2)
- ERLIN1 (ER lipid raft associated 1)
- AUP1 (AUP1 lipid droplet regulating VLDL assembly factor)
- CASP2 (caspase 2)
- MTCL1 (microtubule crosslinking factor 1)
- PLEKHJ1 (pleckstrin homology domain containing J1)
- ZNF148 (zinc finger protein 148)
- DNAJC2 (DnaJ heat shock protein family (Hsp40) member C2)
- BCAT2 (branched chain amino acid transaminase 2)
- MYRF (myelin regulatory factor)
- CPNE6 (copine 6)
- CASP5 (caspase 5)
- GP2 (glycoprotein 2)
- DGCR6L (DiGeorge syndrome critical region gene 6 like)
- GABRG2 (gamma-aminobutyric acid type A receptor subunit gamma2)
- CORT (cortistatin)
- ARHGEF18 (Rho/Rac guanine nucleotide exchange factor 18)
- ARPC4 (actin related protein 2/3 complex subunit 4)
- ZNF821 (zinc finger protein 821)
- SSBP2 (single stranded DNA binding protein 2)
- NPAT (nuclear protein, coactivator of histone transcription)
- RBM15B (RNA binding motif protein 15B)
- CHRNB1 (cholinergic receptor nicotinic beta 1 subunit)
- CORO2B (coronin 2B)
- CRY2 (cryptochrome circadian regulator 2)
- FPR2 (formyl peptide receptor 2)
- ADRB2 (adrenoceptor beta 2)
- KLK13 (kallikrein related peptidase 13)
- BABAM2 (BRISC and BRCA1 A complex member 2)
- BCL2L1 (BCL2 like 1)
- EIF5A2 (eukaryotic translation initiation factor 5A2)
- BZW1 (basic leucine zipper and W2 domains 1)
- ATP9A (ATPase phospholipid transporting 9A)
- ALDH7A1 (aldehyde dehydrogenase 7 family member A1)
- CCDC15 (coiled-coil domain containing 15)
- FUBP1 (far upstream element binding protein 1)
- PGRMC1 (progesterone receptor membrane component 1)
- HEPH (hephaestin)
- AMIGO2 (adhesion molecule with Ig like domain 2)
- CDHR1 (cadherin related family member 1)
- KNG1 (kininogen 1)
- TEAD3 (TEA domain transcription factor 3)
- IKBKE (inhibitor of nuclear factor kappa B kinase subunit epsilon)
- GATA4 (GATA binding protein 4)
- H2AC11 (H2A clustered histone 11)
- DPT (dermatopontin)
- HDC (histidine decarboxylase)
- DHRS2 (dehydrogenase/reductase 2)
- PRB1 (proline rich protein BstNI subfamily 1)
- DBP (D-box binding PAR bZIP transcription factor)
- FSTL3 (follistatin like 3)
- NUP133 (nucleoporin 133)
- NPM1 (nucleophosmin 1)
- B4GALT1 (beta-1,4-galactosyltransferase 1)
- CHD7 (chromodomain helicase DNA binding protein 7)
- GABBR2 (gamma-aminobutyric acid type B receptor subunit 2)
- TMEM258 (transmembrane protein 258)
- C5orf15 (chromosome 5 open reading frame 15)
- CCDC6 (coiled-coil domain containing 6)
- XPNPEP2 (X-prolyl aminopeptidase 2)
- ACAN (aggrecan)
- CPS1-IT1 (CPS1 intronic transcript 1)
- DCAF6 (DDB1 and CUL4 associated factor 6)
- ACAP1 (ArfGAP with coiled-coil, ankyrin repeat and PH domains 1)
- LAMA3 (laminin subunit alpha 3)
- COPS7B (COP9 signalosome subunit 7B)
- C2 (complement C2)
- CAPNS1 (calpain small subunit 1)
- NAXD (NAD(P)HX dehydratase)
- WDR83OS (WD repeat domain 83 opposite strand)
- ARRB2 (arrestin beta 2)
- CRLF2 (cytokine receptor like factor 2)
- SGF29 (SAGA complex associated factor 29)
- ANK2 (ankyrin 2)
- CYB5B (cytochrome b5 type B)
- COL8A1 (collagen type VIII alpha 1 chain)
- ENDOU (endonuclease, poly(U) specific)
- EXO5 (exonuclease 5)
- CHRNG (cholinergic receptor nicotinic gamma subunit)
- CDC42BPA (CDC42 binding protein kinase alpha)
- CAPG (capping actin protein, gelsolin like)

Gene list: CPC017 SKB 24H-glimepiride-10.0
